# Bisoprolol (hemifumarate)_NCI-H1792

Organism: Homo sapiens
Source: Harmonizome dataset Tahoe Therapeutics Tahoe 100M Perturbation Atlas
Set type: drug perturbation
Association: gene-drug perturbation associations by differential expression of gene following drug perturbation
Measurement: gene expression by RNA-seq

Bisoprolol (hemifumarate) perturbation in NCI-H1792 cell line (Tahoe Therapeutics)

Increased expression (100):
FN1, ABCA1, VIM, HSPA5, RPL35A, IER3, CAMK1D, TMSB10, SPRED2, CXCL8, RPLP2, CYP1B1, ITPR1, RPS24, RPS25, PARD3, SMURF1, GLCCI1, COXFA4L3, LRMDA, EGR1, VCL, ZNF804A, RABGEF1, PTGS2,
MYC, COL7A1, MAP1B, COL12A1, S100A10, MECOM, CLMP, TPT1, CDK14, MEMO1, EXT1, ARPC2, CUX1, USP3, VDAC1, NAV1, CAVIN1, ABI1, SLC25A36, CALR, HMGA2, RPLP0, CSGALNACT1, SERPINE2, RPLP1,
HEG1, CDH13, RPS23, TIMP1, CCNI, RPS11, HAS2, APBB2, MARS1, EZR, POU2F1, ACTG1, ACTN4, THSD4, RPL7A, RPL8, WAC, TBL1X, NRG1, OXR1, ABTB2, ATP2A2, NCOA2, MEF2A, PAPPA,
GREB1L, PSD3, PRSS23, RPL32, BRAF, RPS16, GRB10, EPS8, ENOSF1, SF3B2, SUPT3H, GNB1, TMEM263, MAP4, NCOA7, IFI6, CDK12, ADAM12, IFI27, NHS, HLA-B, CAPNS1, NPR2, HELZ2, RPS15

Decreased expression (100):
- SMAD3 (SMAD family member 3)
- AKAP12 (A-kinase anchoring protein 12)
- GOLGA4 (golgin A4)
- RBMS3 (RNA binding motif single stranded interacting protein 3)
- FNDC3B (fibronectin type III domain containing 3B)
- PCBP2 (poly(rC) binding protein 2)
- HIVEP2 (HIVEP zinc finger 2)
- KDM2A (lysine demethylase 2A)
- HSP90B1 (heat shock protein 90 beta family member 1)
- FTH1 (ferritin heavy chain 1)
- RBM39 (RNA binding motif protein 39)
- RPS2 (ribosomal protein S2)
- USP34 (ubiquitin specific peptidase 34)
- NAMPT (nicotinamide phosphoribosyltransferase)
- SOD2 (superoxide dismutase 2)
- EFNA5 (ephrin A5)
- PRELID2 (PRELI domain containing 2)
- SIPA1L1 (signal induced proliferation associated 1 like 1)
- AKAP9 (A-kinase anchoring protein 9)
- DSCAM (DS cell adhesion molecule)
- TFPI (tissue factor pathway inhibitor)
- NDRG1 (N-myc downstream regulated 1)
- ELL2 (elongation factor for RNA polymerase II 2)
- KTN1 (kinectin 1)
- JMJD1C (jumonji domain containing 1C)
- OGA (O-GlcNAcase)
- VEGFA (vascular endothelial growth factor A)
- LRRFIP1 (LRR binding FLII interacting protein 1)
- NPM1 (nucleophosmin 1)
- ITGA2 (integrin subunit alpha 2)
- GPRC5A (G protein-coupled receptor class C group 5 member A)
- RUNX1 (RUNX family transcription factor 1)
- MYH9 (myosin heavy chain 9)
- RICTOR (RPTOR independent companion of MTOR complex 2)
- ETV6 (ETS variant transcription factor 6)
- PRRC2C (proline rich coiled-coil 2C)
- RPS6 (ribosomal protein S6)
- KYNU (kynureninase)
- SDK1 (sidekick cell adhesion molecule 1)
- P4HA1 (prolyl 4-hydroxylase subunit alpha 1)
- ESYT2 (extended synaptotagmin 2)
- NIPBL (NIPBL cohesin loading factor)
- JAK1 (Janus kinase 1)
- ATXN1 (ataxin 1)
- UBA6 (ubiquitin like modifier activating enzyme 6)
- UACA (uveal autoantigen with coiled-coil domains and ankyrin repeats)
- TRIO (trio Rho guanine nucleotide exchange factor)
- ZC3H12C (zinc finger CCCH-type containing 12C)
- UBR5 (ubiquitin protein ligase E3 component n-recognin 5)
- DST (dystonin)
- HDAC9 (histone deacetylase 9)
- FAM13A (family with sequence similarity 13 member A)
- B2M (beta-2-microglobulin)
- PDE4D (phosphodiesterase 4D)
- HSP90AB1 (heat shock protein 90 alpha family class B member 1)
- LMAN1 (lectin, mannose binding 1)
- LRRC49 (leucine rich repeat containing 49)
- PABPC1 (poly(A) binding protein cytoplasmic 1)
- BASP1 (brain abundant membrane attached signal protein 1)
- CHD1L (chromodomain helicase DNA binding protein 1 like)
- ZNF638 (zinc finger protein 638)
- PHLDA1 (pleckstrin homology like domain family A member 1)
- ZNF292 (zinc finger protein 292)
- GALNT2 (polypeptide N-acetylgalactosaminyltransferase 2)
- EGFR (epidermal growth factor receptor)
- CANX (calnexin)
- PPFIBP1 (PPFIB scaffold protein 1)
- PIAS2 (protein inhibitor of activated STAT 2)
- ITCH (itchy E3 ubiquitin protein ligase)
- TPR (translocated promoter region, nuclear basket protein)
- FAM107B (family with sequence similarity 107 member B)
- BNIP3 (BCL2 interacting protein 3)
- STC1 (stanniocalcin 1)
- APLP2 (amyloid beta precursor like protein 2)
- FBXL13 (F-box and leucine rich repeat protein 13)
- OS9 (OS9 endoplasmic reticulum lectin)
- TTC3 (tetratricopeptide repeat domain 3)
- MSN (moesin)
- ASPH (aspartate beta-hydroxylase)
- CLTC (clathrin heavy chain)
- PHF21A (PHD finger protein 21A)
- ANKRD36 (ankyrin repeat domain 36)
- PDK3 (pyruvate dehydrogenase kinase 3)
- LCOR (ligand dependent nuclear receptor corepressor)
- UGP2 (UDP-glucose pyrophosphorylase 2)
- NR3C1 (nuclear receptor subfamily 3 group C member 1)
- FER (FER tyrosine kinase)
- HUWE1 (HECT, UBA and WWE domain containing E3 ubiquitin protein ligase 1)
- NBAS (NBAS subunit of NRZ tethering complex)
- ANGPTL4 (angiopoietin like 4)
- TAS2R14 (taste 2 receptor member 14)
- MAML2 (mastermind like transcriptional coactivator 2)
- XPO1 (exportin 1)
- SPAG9 (sperm associated antigen 9)
- UBXN4 (UBX domain protein 4)
- BCLAF1 (BCL2 associated transcription factor 1)
- BACE2 (beta-secretase 2)
- CTNND1 (catenin delta 1)
- NAV2 (neuron navigator 2)
- SUCO (SUN domain containing ossification factor)
